SPDYE3
Homo sapiens, CM4AI KOLF21J CRISPRi Gene Perturbation Atlas, Harmonizome

Up-regulated genes (239):
OR10A2, CD48, CA9, TTC22, BSND, CLUL1, FAM81A, ZNF526, ESYT2, ART4, FABP12, SPINK13, CFHR3, CORO6, DUOX2, PMIS2, CHCT1, RINT1, IZUMO4, HEMK2, TGFB2, EPHA5, TMEM204, PSG6, SULT2B1,
SPTBN5, FAM135B, FOCAD, UCP1, CERCAM, MS4A12, WT1, NLRP14, GDNF, GABRA6, PCDHGA2, FZD9, C12orf42, TMEM259, FUT3, GCSAM, DPPA3, CPA2, HTR3E, MZB1, RHBDF2, IL23A, LSR, CCR8, GLYAT,
ISX, MOS, OTP, CYP26B1, TKTL1, GDI2, MITF, PSG8, RSPRY1, CARD9, TUBAL3, SPDYE9, LOC122526780, SMPD1, C15orf62, BAIAP2L2, GIT1, NPAP1, TAF9B, TRIM36, P2RY13, CD28, ALDH3A1, SRD5A2, GPRC6A,
OR2AT4, FBL, ACOT1, DDC, LIN37, HLA-DMB, PSKH2, IRAK1BP1, HNRNPA0, ETV2, H2BW2, BARHL1, TMEM143, CCR3, SOST, RP1, TUBA4B, SCYL2, TMPRSS11D, ILF2, FPR1, RAG2, CD164L2, PTPRQ, BOLA2,
ZBTB12, FETUB, SLC16A11, ZNF703, ATG4A, F5, ADGRG7, STYXL2, ALG6, GOLGA8T, LHFPL1, TTC24, GMCL2, PRR29, MS4A5, PDE6C, C6, CDH9, KIF19, PRR35, ARSF, TLCD2, GDPD3, ASIC3, KRT222,
DYDC1, DOP1A, STAB1, KRTAP12-2, PRTN3, MAP1LC3C, PLAAT4, PLA2G4E, LRRC8E, APOBEC3H, TIGD6, UPB1, HSP90B1, GHRH, NCCRP1, PSPN, DIO3, UBE2S, GP5, FER1L6, TNIP3, SERPINA10, CTXND2, TVP23A, TRPV6,
SPRED3, IQCJ, ARHGEF12, BAHCC1, CCDC187, KCNK15, PRR4, CCDC38, TIMD4, TEX13B, MYL3, IWS1, LRRC63, CSTL1, GORASP2, TM2D2, DQX1, GOLGA6C, GALR2, SLC22A7, AADACL4, TUBA8, NEU2, ISLR, ZNF471,
TGM6, APBB3, REEP1, RNF222, SLC26A1, MUSTN1, TCERG1L, DMC1, ACTRT3, NKX2-6, NUDT18, SPINK6, CYP2J2, PIK3C2G, KCNE4, VCX3A, FITM1, FCRL5, NXPH4, LGALS9, SULT6B1, APOA1, CYS1, PTH2, MEAK7,
ZDHHC6, PRDM12, FAM186A, B3GNT4, SLC25A48, TNFRSF14, NDOR1, PPP2R1B, TDO2, URM1, GP6, MPP4, NHERF4, IHO1, ADAT3, FAM131A, IL31RA, PTPN22, TEX53, HAUS3, ALK, LRRC9, FUBP1, ACADSB, PCDH9,
HDGFL3, XPNPEP2, CAP1, PHKA2, LYG2, ADRA1B, RAD9B, TPPP2, CD300LF, IL1R2, RGS8, ORM2, PTGFR, SLC17A8
